# LSM12

Organism: Homo sapiens
Source: Harmonizome dataset CM4AI KOLF21J CRISPRi Gene Perturbation Atlas
Set type: gene perturbation
Association: gene-gene perturbation associations by differential expression of gene A following perturbation of gene B
Measurement: gene expression by RNA-seq

LSM12 homolog (S. cerevisiae).  (NCBI Entrez Gene Database, 124801)

Increased expression (305):
POLR2J2, GYS2, SPACA4, MYL7, C1QTNF8, FAM181A, SLC22A9, GPAT2, NR4A2, TLDC2, IL1R1, SCN7A, ZAN, S100A1, GNRHR, HEPHL1, CRYGB, PTK6, BFSP2, ATOH1, CLEC3A, SP140, CPLX1, GDF7, LGSN,
SPINT4, LPA, IL16, ANGPTL5, SDSL, CNTN5, EIF3CL, LRRC38, MYCBPAP, CD8B, GHRH, OR6B1, SGCG, FGF9, RNASE6, ST8SIA4, GPT, WFDC11, KRTAP13-4, MOV10L1, CD36, DBH, CD8A, HMGCLL1, KNG1,
ASPDH, TMEM176B, PDILT, PRELP, SLC22A14, TM4SF1, UNC13C, DRICH1, ADTRP, LIPH, RXFP1, RNF17, TMPRSS11D, CD7, CD6, ZACN, CD96, TNFRSF13B, OR5P2, GIP, FER1L6, SLC25A45, OSR2, OTUD6A, SUSD2,
NRROS, TRPV3, MIOX, COL7A1, CCDC17, RAB24, RLN3, TNFRSF19, SLC39A2, SLC39A5, TAS2R30, UCP3, PDE7B, DDX43, SYCP3, GDNF, ZNF436, TUBB8, SPINT3, SAXO1, CCDC38, ZBED6, PDF, P2RY13, ALOXE3,
TEKT3, MLIP, KLK7, KLK5, CRYBA1, NTN5, TENT5C, OTOF, C2CD4A, C2CD4B, STX11, DUSP8, CBX8, LDB3, ADGRG3, TRPC7, FIBIN, TMSB4X, CNR2, MINAR2, UBXN10, NOTCH2NLB, STRIT1, CNGB1, TEX29,
SLC17A3, SPMIP9, GOLGA8T, ART4, OR9H1, HPGDS, PNMA8C, GPR149, JAML, CFAP141, RGS8, VXN, TMPPE, CFAP206, GARIN6, C20orf204, RIN1, KCNN4, GATA4, LY6K, GFI1B, ARHGAP20, CH25H, WNT16, DNAH12,
DYDC1, RGSL1, EXTL1, EFCAB9, CCDC154, MCIDAS, GATA2, NOS2, RERGL, CHRM4, ABCA12, DYNLRB2, DMTN, PRSS53, VSIG1, OR9Q1, OTC, CDHR5, PXT1, KLF1, HMGCS2, TMEM204, NPFFR1, OAZ3, PKDREJ,
ADRB1, GIPR, ARG1, RPL30, TPH2, LSM7, NACA, PBX1, RPL32, MED28, CLEC4G, CALM1, RBM15B, RPS19, FMR1, RPL29, RPL27, VPS18, RPL41, VIPR1, CLIC2, ANAPC4, RPS25, CAPN2, EIF3F,
TMEM64, RPS3A, BRCA1, PIGBOS1, TVP23B, TPT1, MCRIP1, PTMA, RPS10, FBXO46, HINT1, TRPM3, FBL, ITGB1BP2, ALDH1A1, TMEM79, BCAN, CBX4, RPL13A, ART3, SERPINB4, NOTCH4, RBM4, RPLP2, UBA6,
TRPT1, ZNF322, WDSUB1, EMC6, CDH13, ZNF853, SMOC2, PRKG1, RTEL1, ZNF182, RABAC1, H2AZ2, RAD23B, PPP1CA, RPS14, RAN, RPL15, FAM124A, ATP2A3, TMEM114, FCHSD1, FUS, ROBO2, IFT25, RPL18A,
CKMT1B, CUL1, ZNF830, MYL6, STMP1, IPMK, COX4I1, EEF1A1, SCML2, ATP5MC3, RPS5, CIPC, TOMM7, IGFBP2, C16orf46, TZMP1, RPS11, WDR3, AATF, RPS16, PIPOX, RPS2, XKR7, HTR1E, CTNNBIP1,
ENC1, TOM1L1, RPL39, RPS17, CHD8, TMED1, RPL19, RPS23, ZBED3, MIF, COXFA4, EDF1, OGA, VPS28, ERV3-1, HSD17B6, MPG, ID2, RAB12, DDR1, TMEM130, KMT5B, YPEL2, LTBP3, RPL31,
RARRES2, ERLIN2, TYW3, RFC4, SCG2

Decreased expression (169):
TMEM74B, SPAG1, PKHD1, C1R, ZNF768, CFAP54, C2CD4C, ZEB1, PRSS27, ENG, PCDHGB6, C3orf18, HHAT, RNF112, MST1, ARMCX6, ABCD1, TNN, DSEL, HOGA1, LCN12, SPOCD1, GPAT3, SMPD3, WNT4,
NOXA1, PCDHA4, RIBC1, C19orf73, CFAP70, LRRTM1, SCN1B, OR2A42, EPPIN, ITGB1, MTREX, PTH2R, FOXO6, SLCO4C1, MORN3, DNASE1L1, SIX5, TMEM278, B3GALT4, CENATAC, KPNB1, LIPA, PEG10, DLL1, HARS2,
PHF8, PALM2AKAP2, SCAMP3, PDGFB, PRELID3A, ATP9A, DISC1, ENPEP, GPATCH11, GAPVD1, BACE2, KDM4A, MEX3C, SLC39A14, FOS, RUVBL1, TPST1, CPQ, AZIN1, GARS1, CFAP52, STAT4, KREMEN2, BIK, UBE4B,
ETFDH, MAPK12, ATXN7, MED13L, GFER, PSMB7, CD302, ADCY8, JOSD2, SPDYE21, SLC5A2, WSB1, GADD45B, PRSS35, ACVR1C, ZNF230, PHKG2, CDADC1, PARVA, MBIP, C9orf40, NOL9, LSM12, H4C13, PLEKHG4,
HP1BP3, DHDDS, FLRT1, ZNF584, PARP14, SNRPA, AKR1C1, PTCH2, SERF1A, TMEM171, CACNA1G, VPS9D1, DDX21, PRMT5, TSPYL4, TRIP12, YIPF2, JAK1, AOX1, DDX55, RPS6KA6, HMGN3, FTL, CDCA3, CCDC138,
BAG2, TASOR, DHX58, CREB3L1, ACTR6, PABPN1, A1BG, PDCD6IP, ZFP2, FBXW10B, PREX1, RCOR1, SLC7A11, PPP2R5D, SEPTIN11, B4GALT4, RBM10, UBE2Z, COLEC11, SYNPO2, OS9, SLC23A2, MARCHF1, GET1, SCAF4,
CA8, NET1, PCOLCE2, CADM3, CALB2, ZNRF1, SLC25A25, FLRT2, HS3ST2, CTH, FAM20C, AGAP6, SLC5A5, ISG20, KIAA0040, MYRFL, SLC38A7, CIDEB, CLCN6
